Gene set: SA-86418
Species: Homo sapiens
Database: Harmonizome dataset LINCS L1000 CMAP Chemical Perturbation Consensus Signatures
Set type: small molecule perturbation
Association: gene-small molecule associations by differential expression of gene following small molecule perturbation
Measurement: gene expression by L1000 assay

Increased expression (1):
- NFKB2 (nuclear factor kappa B subunit 2)
